Gene set: Expression In HSALR 20B Myotonic Dystrophy Mice Treated With ASO 190401 Vs Untreated HSALR 20B Mice GSE38962
Species: Mus musculus
Database: Enrichr library HDSigDB Mouse 2021
Study: GSE38962
Set type: gene signatures collected for Huntington's disease research
Resource: https://www.hdinhd.org/

Genes (710):
Abat, Abhd8, Acadsb, Acer3, Acot7, Acox1, Actn2, Actr1b, Adamtsl5, Adar, Adgrg4, Adora2b, Aff4, Agbl4, Aif1, Aif1l, Ak4, Akap1, Akt2, Alas1, Aldh1l2, Aldoc, Alg14, Alg2, Amhr2,
Anapc16, Angpt1, Ank1, Ankar, Ankrd12, Ankrd2, Ankrd33b, Ano7, Apbb1, Apc2, Apip, Arfgap2, Arfrp1, Arhgap20, Arhgap24, Arhgap44, Arhgef10l, Arl3, Arpp19, Arrdc4, Arsb, Arsg, Arsj, Asb12, Asb7,
Asf1a, Asns, Asph, Ass1, Ate1, Atl2, Atp1b4, Azin1, B4galt1, B4galt7, Bach2, Bbc3, Bcl2, Bcor, Bet1, Bex6, Bhlhe41, Bin1, Bmp4, Brcc3, Btbd9, C2cd2, Cacng1, Calm3, Camk1d,
Camk2d, Capn13, Cat, Catsper2, Cbfb, Cbll1, Ccdc80, Ccl19, Ccl8, Ccndbp1, Ccne2, Ccr8, Cd177, Cd276, Cd81, Cd93, Cdc42ep5, Cdc42se2, Cdk17, Cdnf, Ceacam16, Celf2, Cenps, Cep44, Chmp3,
Cilk1, Cipc, Cited4, Clcn1, Cldn23, Clip1, Clstn2, Cnot4, Cntfr, Cntnap2, Cntnap4, Cobl, Col24a1, Col3a1, Col4a1, Col4a2, Col5a1, Col6a1, Col6a2, Commd2, Copg1, Coro7, Cox11, Cpd, Cpne2,
Crbn, Crcp, Crhr2, Crip3, Csf3r, Csnk1d, Cspp1, Cstf3, Ctnna3, Ctr9, Cul7, Cuzd1, Cxadr, Cyp20a1, Dab2, Dagla, Dcun1d2, Ddb2, Defa31, Dennd5a, Denr, Dffb, Dhdh, Dhrs1, Dhrs9,
Dhx15, Dhx29, Dicer1, Dlat, Dlgap2, Dlgap4, Dnai1, Dnajb2, Dnase1l1, Dnase1l2, Dnttip2, Dok5, Dpp3, Dstn, Dusp11, Dusp3, Dut, Elmo2, Elmo3, Eloc, Emb, Entpd7, Epb41l5, Epha6, Eps15,
Erfe, Ergic2, Etfbkmt, Ethe1, Eva1a, Exd1, Ezh2, F2rl3, Faf2, Fahd2a, Fam162a, Fam171b, Fam53b, Fam78a, Fancl, Farp1, Fbl, Fbp2, Fbxl5, Fgf6, Fhl1, Fhod1, Fkbp11, Fkbp3, Flrt3,
Fnbp4, Fpgs, Frmd6, Frmd8, Fry, Fundc1, Fyn, Fzd5, G6pc2, Gadd45a, Galnt9, Gas1, Gas2l2, Gask1b, Gbp2b, Gcat, Gcnt7, Gcsh, Gdap1, Ghr, Gimap6, Gjd4, Glul, Gm5414, Gmcl1,
Gnat1, Gnl2, Golga2, Golga3, Gorasp1, Gosr2, Gpatch11, Gpn3, Gpnmb, Gpr180, Gpr37l1, Gpx3, Grk2, Gsk3b, Gsta13, Gstm2, Gstm7, Gstp1, Gtf2a1, Gtf2f1, Gtf2ird1, Gucy2c, H2ac21, H3c13, H4c6,
Hacd1, Hadh, Hagh, Hcfc1r1, Hdac10, Hdgf, Helb, Herc2, Hexim1, Hid1, Hipk3, Hnrnpa1, Hnrnph1, Hnrnpm, Hnrnpul1, Hpcal1, Hs2st1, Hsp90aa1, Hspa2, Hspb1, Hspb7, Icmt, Idi2l, Ifit2, Ifit3,
Ifna14, Igfbp5, Il20rb, Il2rb, Inca1, Inpp5f, Inppl1, Insyn2b, Irf5, Irf6, Itga5, Itgae, Itpr2, Jade1, Jarid2, Jun, Kcnab1, Kcnab2, Kcne2, Kcnip2, Kcnk15, Kcnk2, Kcp, Kdm8, Khk,
Kif1b, Klf5, Klhl17, Klhl23, Klhl25, Klhl30, Klhl34, Kng2, Kremen2, Ktn1, Lamc1, Lamc2, Lancl1, Large2, Leprotl1, Lgals3bp, Lgals8, Lhx5, Llgl2, Lmcd1, Lmna, Lnx2, Lpin1, Lrp11, Lrrc24,
Lrrc42, Lrrn1, Lrtm1, Lsg1, Lta4h, Ltk, Lzic, Map1b, Map3k7cl, Mapda, Mbnl3, Mbp, Mbtps2, Mc1r, Meak7, Mecom, Med20, Megf10, Men1, Mettl21c, Mfge8, Mical3, Midn, Mipep, Mkks,
Mknk2, Mkrn2, Mllt11, Mllt3, Mlxipl, Mmp28, Mmp3, Mmp9, Mogs, Morn2, Mreg, Mrps34, Mrtfb, Msi2, Mta3, Mtap, Mustn1, Mvb12b, Myh1, Myo1a, Mzt1, Naa16, Nab1, Nae1, Nap1l1,
Napb, Nckipsd, Nde1, Ndfip2, Ndrg3, Ndufaf5, Nectin3, Nfatc2, Ngfr, Nid1, Nipbl, Nit2, Nlrc3, Nme4, Nms, Nop2, Nova2, Nr1d1, Nr2e1, Nrap, Nsmce2, Nt5c2, Nudt10, Nudt2, Nudt21,
Nudt4, Nudt5, Nudt6, Nup107, Nup210, Nus1, Nxn, Oard1, Ociad2, Ocrl, Ogn, Oit3, Olfm1, Orc3, Osbpl10, Osgin1, Otub2, Ovgp1, P2ry2, Pacrg, Pafah1b1, Pah, Pank2, Panx1, Paqr9,
Pbdc1, Pcdhb19, Pclo, Pcsk1n, Pcsk2, Pde6a, Pdlim2, Pdlim3, Pdxdc1, Pdyn, Pemt, Phex, Phka1, Phkb, Phlda3, Phykpl, Pigo, Pigw, Pih1d2, Pkig, Pklr, Pkn2, Plcd4, Pld2, Plekhb1,
Plekhf2, Plxdc1, Plxna2, Pnck, Pola2, Pold4, Polh, Polr2c, Pomt1, Pop7, Pou2f2, Pou4f1, Ppargc1b, Ppie, Ppip5k2, Ppp1r15a, Ppp1r3c, Ppp1r9a, Ppp2r5c, Prkab2, Prkcz, Prkg1, Prrc1, Prrg4, Psip1,
Psmc6, Pthlh, Ptprd, Ptpre, Pttg1ip, Ptx3, Pvr, Rab11fip5, Rab3ip, Rab6a, Rab7b, Rad1, Ramp3, Rapgef6, Rars2, Rasgef1b, Rasgrf1, Rbm11, Rbm41, Rbm47, Rbms2, Rccd1, Rcor2, Rdx, Reep1,
Reep5, Reep6, Retreg1, Rev1, Rftn1, Rfx3, Rgcc, Rgmb, Rhbdd1, Rhoq, Rhou, Ripk2, Rmdn1, Rmp64, Rnf168, Rnf212, Rnf41, Rnmt, Rom1, Rpa2, Rpl21, Rps6ka3, Rras, Rxfp1, Rxfp3,
S100a4, S1pr2, Samd9l, Samm50, Sar1b, Sart1, Sat1, Sctr, Scube2, Scube3, Sdf4, Sec22c, Selenbp1, Sema3d, Septin12, Septin6, Serbp1, Sergef, Serinc2, Setd3, Sft2d2, Sfxn3, Sgpp2, Sgtb, Sh3kbp1,
Sh3rf2, Shbg, Shisa4, Shprh, Slc16a6, Slc16a8, Slc19a1, Slc1a1, Slc25a12, Slc25a4, Slc28a1, Slc2a6, Slc35g3, Slc35h1, Slc39a12, Slc41a3, Slc47a1, Slc7a6os, Slco4a1, Slurp1, Smad3, Smc1b, Smtnl1, Smyd2, Smyd3,
Snn, Snrnp27, Snx13, Socs3, Sorbs1, Sorl1, Sort1, Sparc, Spast, Spatc1, Sphk1, Spsb1, Spsb2, Sptbn2, Sptssa, Srd5a3, Srsf7, Sry, Ssbp2, St3gal5, St6galnac4, St7l, St8sia2, Star, Stk32b,
Stmnd1, Strn4, Stxbp4, Suclg1, Sun5, Surf6, Svil, Swt1, Syncrip, Syne1, Syngr1, Synpo2, Taar2, Tacr3, Taf12, Taf5, Tafa3, Tal2, Tas1r1, Tbata, Tbc1d16, Tbrg1, Tbx5, Tcea3, Tceal5,
Tceal8, Tcf12, Tekt1, Terf2, Tex47, Tfdp2, Tfrc, Tg, Tgfb3, Tgfbr1, Thumpd3, Timm21, Timm23, Tinag, Tjap1, Tk1, Tlcd4, Tlr6, Tmem131, Tmem131l, Tmem203, Tmem37, Tmem41b, Tmem53, Tmem62,
Tnfaip8l2, Tnfrsf12a, Tnfrsf1a, Tnfrsf4, Tonsl, Top1, Tpd52l1, Tppp3, Tpst2, Traf3, Tram2, Treh, Trip6, Trit1, Trpv2, Tspoap1, Ttyh2, Tuba4a, Tubb6, Tubgcp5, Twnk, Txlna, Txlnb, Tyw1, Ube2b,
Ube2q1, Ube4b, Uck2, Uggt1, Usp18, Utp6, Uvrag, Vamp1, Vamp7, Vamp8, Vip, Vipr2, Vkorc1, Vkorc1l1, Vldlr, Vps45, Vrk1, Vsx2, Wdr18, Wdr70, Wdr77, Whamm, Whr1, Wnt4, Wnt5a,
Xirp1, Xrcc2, Yipf6, Zbtb38, Zdhhc3, Zdhhc4, Zfp82, Zhx1, Zscan2, Zw10
